Gene set: BRD-K68065987_MK-2206_SKBR3_3_h_1.11_um
Species: Homo sapiens
Database: Harmonizome dataset LINCS L1000 CMAP Signatures of Differentially Expressed Genes for Small Molecules
Set type: small molecule perturbation
Association: gene-small molecule associations by differential expression of gene following small molecule perturbation
Measurement: gene expression by L1000 assay

Increased expression (44):
MAGEA3 WASHC4 CDKN1C FEZ2 MT1HL1 CCN2 HTATIP2 SERPINF1 OSBPL8 ANPEP TM4SF1 LGALS1 MBNL2 MT1H TSC22D1 KRT14 MT2A SYNM PEG10 TNFRSF21 CD9 MAMLD1 IFITM3 TMEM255A MAGEA12
MT1X ADRB2 MAGEA6 CPM LSM5 1060P11.3 PON2 GATM RSRP1 TMT1A IFITM2 MT1G H2BC8 H2BC5 ESR1 OSBPL10 HLA-DQA1 TGFBR3 CRIP1

Decreased expression (29):
- HBB (hemoglobin subunit beta)
- FAS (Fas cell surface death receptor)
- SPINK2 (serine peptidase inhibitor Kazal type 2)
- CA12 (carbonic anhydrase 12)
- CEACAM6 (CEA cell adhesion molecule 6)
- CA2 (carbonic anhydrase 2)
- AUTS2 (activator of transcription and developmental regulator AUTS2)
- CRISP3 (cysteine rich secretory protein 3)
- CXCL13 (C-X-C motif chemokine ligand 13)
- SLC39A14 (solute carrier family 39 member 14)
- TENT5A (terminal nucleotidyltransferase 5A)
- CALB1 (calbindin 1)
- TBX2 (T-box transcription factor 2)
- HOPX (HOP homeobox)
- IMPA2 (inositol monophosphatase 2)
- RNASE2 (ribonuclease A family member 2)
- LIMCH1 (LIM and calponin homology domains 1)
- LOX (lysyl oxidase)
- ACTA2 (actin alpha 2, smooth muscle)
- MICAL2 (microtubule associated monooxygenase, calponin and LIM domain containing 2)
- TGM2 (transglutaminase 2)
- TSPYL5 (TSPY like 5)
- S100A9 (S100 calcium binding protein A9)
- IGFBP5 (insulin like growth factor binding protein 5)
- GJA1 (gap junction protein alpha 1)
- SLC4A4 (solute carrier family 4 member 4)
- IL1R2 (interleukin 1 receptor type 2)
- GPX3 (glutathione peroxidase 3)
- PGC (progastricsin)
